Organism: Homo sapiens
Source: Enrichr library LINCS L1000 Chem Pert
Set type: genes differentially expressed after treatment with a drug or compound
Resource: https://clue.io/

Up-regulated or higher (87):
- EI24 (EI24 autophagy associated transmembrane protein)
- SRSF11 (serine and arginine rich splicing factor 11)
- BNIP2 (BCL2 interacting protein 2)
- ABCA6 (ATP binding cassette subfamily A member 6)
- DPYSL3 (dihydropyrimidinase like 3)
- CDK10 (cyclin dependent kinase 10)
- LAMB4 (laminin subunit beta 4)
- RAD50 (RAD50 double strand break repair protein)
- ABI2 (abl interactor 2)
- TCP10L3 (t-complex 10 like 3 (pseudogene))
- HUNK (hormonally up-regulated Neu-associated kinase)
- CCHCR1 (coiled-coil alpha-helical rod protein 1)
- ATP2B3 (ATPase plasma membrane Ca2+ transporting 3)
- CFAP410 (cilia and flagella associated protein 410)
- DR1 (down-regulator of transcription 1)
- ZWINT (ZW10 interacting kinetochore protein)
- BTN3A3 (butyrophilin subfamily 3 member A3)
- ZNF821 (zinc finger protein 821)
- HCG4B (HLA complex group 4B)
- GUCY1A1 (guanylate cyclase 1 soluble subunit alpha 1)
- TFPI (tissue factor pathway inhibitor)
- CEP104 (centrosomal protein 104)
- CYP2C9 (cytochrome P450 family 2 subfamily C member 9)
- PLEKHM1 (pleckstrin homology and RUN domain containing M1)
- CNOT6 (CCR4-NOT transcription complex subunit 6)
- ZNF443 (zinc finger protein 443)
- CARS2 (cysteinyl-tRNA synthetase 2, mitochondrial)
- CLCN7 (Cl-/H+ antiporter 7)
- ABCA5 (ATP binding cassette subfamily A member 5)
- CCND2 (cyclin D2)
- EAF2 (ELL associated factor 2)
- LMO4 (LIM domain only 4)
- HTR5A (5-hydroxytryptamine receptor 5A)
- PTPRB (protein tyrosine phosphatase receptor type B)
- HEG1 (heart development protein with EGF like domains 1)
- OPRM1 (opioid receptor mu 1)
- TAF1A (TATA-box binding protein associated factor, RNA polymerase I subunit A)
- CBFA2T2 (CBFA2/RUNX1 partner transcriptional co-repressor 2)
- CNTNAP2 (contactin associated protein 2)
- PPARD (peroxisome proliferator activated receptor delta)
- PNP (purine nucleoside phosphorylase)
- MTCL2 (microtubule crosslinking factor 2)
- HTR3A (5-hydroxytryptamine receptor 3A)
- ADGRE5 (adhesion G protein-coupled receptor E5)
- TMT1A (thiol methyltransferase 1A)
- FZD1 (frizzled class receptor 1)
- ENSA (endosulfine alpha)
- PLGRKT (plasminogen receptor with a C-terminal lysine)
- ZXDB (zinc finger X-linked duplicated B)
- DSG2 (desmoglein 2)
- PRPF18 (pre-mRNA processing factor 18)
- IFNW1 (interferon omega 1)
- NQO2 (N-ribosyldihydronicotinamide:quinone dehydrogenase 2)
- ECEL1 (endothelin converting enzyme like 1)
- CEP68 (centrosomal protein 68)
- NMRK1 (nicotinamide riboside kinase 1)
- ZSWIM1 (zinc finger SWIM-type containing 1)
- H2BC8 (H2B clustered histone 8)
- ABL1 (ABL proto-oncogene 1, non-receptor tyrosine kinase)
- CD164 (CD164 molecule)
- RREB1 (ras responsive element binding protein 1)
- DLGAP4 (DLG associated protein 4)
- EPAS1 (endothelial PAS domain protein 1)
- CR2 (complement C3d receptor 2)
- EFCAB11 (EF-hand calcium binding domain 11)
- GNAI3 (G protein subunit alpha i3)
- AURKA (aurora kinase A)
- C1orf54 (chromosome 1 open reading frame 54)
- GCLC (glutamate-cysteine ligase catalytic subunit)
- ARF6 (ARF GTPase 6)
- IPO13 (importin 13)
- CDK17 (cyclin dependent kinase 17)
- ASMTL (acetylserotonin O-methyltransferase like)
- PPP2R5D (protein phosphatase 2 regulatory subunit B'delta)
- MIA2 (MIA SH3 domain ER export factor 2)
- SLC26A1 (solute carrier family 26 member 1)
- L1CAM (L1 cell adhesion molecule)
- ELF5 (E74 like ETS transcription factor 5)
- ERLIN1 (ER lipid raft associated 1)
- GABPB1 (GA binding protein transcription factor subunit beta 1)
- CLU (clusterin)
- COPZ1 (coat protein complex I subunit zeta 1)
- LINC00588 (long independently transcribed non-coding RNA 588)
- ZSCAN5A (zinc finger and SCAN domain containing 5A)
- NR3C1 (nuclear receptor subfamily 3 group C member 1)
- DTX2 (deltex E3 ubiquitin ligase 2)
- GOLGB1 (golgin B1)

Down-regulated or lower (89):
- PGGHG (protein-glucosylgalactosylhydroxylysine glucosidase)
- ARHGAP35 (Rho GTPase activating protein 35)
- ELK4 (ETS transcription factor ELK4)
- RPS6 (ribosomal protein S6)
- CALY (calcyon neuron specific vesicular protein)
- COLGALT2 (collagen beta(1-O)galactosyltransferase 2)
- AGPAT1 (1-acylglycerol-3-phosphate O-acyltransferase 1)
- GPATCH3 (G-patch domain containing 3)
- CD44 (CD44 molecule (IN blood group))
- CAPN3 (calpain 3)
- CDKN1A (cyclin dependent kinase inhibitor 1A)
- ZC2HC1C (zinc finger C2HC-type containing 1C)
- H2BC5 (H2B clustered histone 5)
- DUOX2 (dual oxidase 2)
- PTPN13 (protein tyrosine phosphatase non-receptor type 13)
- DECR1 (2,4-dienoyl-CoA reductase 1)
- DIAPH2-AS1 (DIAPH2 antisense RNA 1)
- PPID (peptidylprolyl isomerase D)
- ADAM5 (ADAM metallopeptidase domain 5 (pseudogene))
- GTF2A2 (general transcription factor IIA subunit 2)
- TM9SF3 (transmembrane 9 superfamily member 3)
- GREM2 (gremlin 2, DAN family BMP antagonist)
- ALDH3B1 (aldehyde dehydrogenase 3 family member B1)
- ANXA3 (annexin A3)
- MNAT1 (MNAT1 component of CDK activating kinase)
- TOPBP1 (DNA topoisomerase II binding protein 1)
- GHRHR (growth hormone releasing hormone receptor)
- DEGS1 (delta 4-desaturase, sphingolipid 1)
- ANKRD12 (ankyrin repeat domain 12)
- BECN1 (beclin 1)
- APOC4 (apolipoprotein C4)
- LBR (lamin B receptor)
- BMP1 (bone morphogenetic protein 1)
- BCKDK (branched chain keto acid dehydrogenase kinase)
- MBTPS1 (membrane bound transcription factor peptidase, site 1)
- GTF3A (general transcription factor IIIA)
- PIN1 (peptidylprolyl cis/trans isomerase, NIMA-interacting 1)
- MTCL1 (microtubule crosslinking factor 1)
- AP3B1 (adaptor related protein complex 3 subunit beta 1)
- GOSR2 (golgi SNAP receptor complex member 2)
- B4GALT3 (beta-1,4-galactosyltransferase 3)
- CES3 (carboxylesterase 3)
- ABCG1 (ATP binding cassette subfamily G member 1)
- MEST (mesoderm specific transcript)
- EPS8L1 (EPS8 signaling adaptor L1)
- B3GALT1 (beta-1,3-galactosyltransferase 1)
- HHLA1 (HHLA1 neighbor of OC90)
- BBLN (bublin coiled coil protein)
- LSR (lipolysis stimulated lipoprotein receptor)
- ADGRB3 (adhesion G protein-coupled receptor B3)
- TMEM267 (transmembrane protein 267)
- LAGE3 (L antigen family member 3)
- SLC1A4 (solute carrier family 1 member 4)
- CAT (catalase)
- DVL2 (dishevelled segment polarity protein 2)
- WIPI1 (WD repeat domain, phosphoinositide interacting 1)
- TMEM109 (transmembrane protein 109)
- TACC2 (transforming acidic coiled-coil containing protein 2)
- BCL10 (BCL10 immune signaling adaptor)
- MYL9 (myosin light chain 9)
- BRCA2 (BRCA2 DNA repair associated)
- DUSP3 (dual specificity phosphatase 3)
- CCL13 (C-C motif chemokine ligand 13)
- ANKRD2 (ankyrin repeat domain 2)
- CHEK1 (checkpoint kinase 1)
- DNAJC4 (DnaJ heat shock protein family (Hsp40) member C4)
- DHX9 (DExH-box helicase 9)
- ALDH6A1 (aldehyde dehydrogenase 6 family member A1)
- CD46 (CD46 molecule)
- FASTKD2 (FASTK mitochondrial RNA regulator 2)
- BCL6 (BCL6 transcription repressor)
- FOXA2 (forkhead box A2)
- APOL5 (apolipoprotein L5)
- DNAJA2 (DnaJ heat shock protein family (Hsp40) member A2)
- ACTB (actin beta)
- EPB41L1 (erythrocyte membrane protein band 4.1 like 1)
- STAT5B (signal transducer and activator of transcription 5B)
- KIF14 (kinesin family member 14)
- DNASE2 (deoxyribonuclease 2, lysosomal)
- CEP135 (centrosomal protein 135)
- BCAR3 (BCAR3 adaptor protein, NSP family member)
- ASB4 (ankyrin repeat and SOCS box containing 4)
- GPAA1 (glycosylphosphatidylinositol anchor attachment 1)
- ETAA1 (ETAA1 activator of ATR kinase)
- COPB2 (coat protein complex I subunit beta 2)
- REX1BD (required for excision 1-B domain containing)
- BAIAP2 (BAR/IMD domain containing adaptor protein 2)
- CENPM (centromere protein M)
- GRB14 (growth factor receptor bound protein 14)

Gene set: CPC014 MCF7 24H-BRD-A68739437-10.0
